BRD-K92571446_WZ-3105_A549_24_h_3.33_um
Homo sapiens, Harmonizome dataset LINCS L1000 CMAP Signatures of Differentially Expressed Genes for Small Molecules

Set type: small molecule perturbation
Association: gene-small molecule associations by differential expression of gene following small molecule perturbation
Measurement: gene expression by L1000 assay

Increased expression (182):
1060P11.3, A2M, ACKR3, ADH1B, ADI1, ALDH1A3, ALDH5A1, ANOS1, APLP2, APOBEC3G, AQP1, ASPN, ATF3, BBLN, C1orf54, C3, CADM1, CALD1, CASP1, CASP10, CCL2, CCL20, CCL5, CCL8, CCN1,
CCN2, CCNA1, CD14, CD163, CD74, CD93, CFB, CFI, CHI3L1, COG5, COL11A1, COL1A2, COL3A1, COL6A2, COLEC12, CPE, CPQ, CSRP2, CTSB, CTSO, CUTA, CXCL10, DDOST, DKK3, DNAJC15,
DPYSL3, ECM2, EFNA1, EGR1, EGR2, EGR3, EIF5A, EMP1, EPCAM, ESR1, F3, FABP4, FOS, FOSB, GADD45A, GADD45B, GASK1B, GBP1, GPER1, GPM6A, GPM6B, GPNMB, GRIA2, GUCY1A1, GUCY1B1,
H1-2, HDAC9, HLA-DQA1, HLA-DQB1, HLA-F, HSD11B1, HSP90B1, ID4, IDO1, IER3, IFI6, IFIT1, IFITM1, IFITM2, IFITM3, IGFBP7, IGLL1, IL13RA2, IL1B, IL7R, ISG15, ITGA4, JUN, LAMP2, LDB2,
LEF1, LOX, LRRC17, LTBP1, LY96, MCUR1, MECOM, MME, MMP9, MS4A4A, MSX1, MT1E, MT1F, MT1X, MXRA5, MXRA7, MYL9, NDUFA13, NDUFC2, NR4A1, NR4A3, ORM1, OSR2, PCDH7, PDE8B,
PDZD2, PHACTR1, PLAT, PLAU, PLTP, PLVAP, PLXDC1, PMAIP1, PPT1, PRDX2, PRDX4, PRKCI, PTPRC, RAMP1, RBP1, RGL1, RGS10, RGS16, RGS5, RSAD2, S100A2, SAT1, SCD5, SCG2, SCGB2A1,
SDC2, SELENOP, SERPINA3, SERPINA5, SERPINF1, SFN, SFRP4, SOD2, SOX17, SPARCL1, SPON1, SSR3, SSR4, STAP2, STC1, SULF1, TDO2, THBS1, THY1, TIMP3, TMEM158, TMSB15A, TPP1, TRD, TRDV3,
TTC3, TXNIP, VEGFA, VNN1, WASF3, WIF1, WLS

Decreased expression (81):
ABCC3 ADGRG2 ADGRG6 AKR1B10 AKR1C1 AKR1C2 AKR1C3 ALDH3A1 AQP3 ASCC3 ASXL2 ATMIN AURKA BASP1 BAZ1A BLMH BRCA1 CA12 CBX6 CCNA2 CCNB2 CDC25B CDC42EP4 CEACAM6 CHPT1
DDIT4 DKK1 DNAJA1 EAPP ERBB2 FABP5 FBL GNE GPX2 GRB10 HOXC6 HPGD HSPA2 HSPA8 HSPH1 IGFBP4 IL1R2 IRS2 KAZN KRT7 MAL MALL MED1 MELK MTCL1
MTUS1 MYBPC1 MYO10 MYO1E NAV2 PCM1 PDE4B PIP4K2B PLAC8 POLE2 PPFIBP2 PRKCA RAB4A RGS2 RNF111 S100P SERPINB9 SGCE SLC7A1 SPINK1 ST3GAL5 TACC2 TFF1 TIMM9 TOX3
TRIM16 TSPYL5 UGDH XBP1 YBX3 ZMYM2
